Gene list: BRD-K28307902_Flutamide_RMUGS_6.0_h_28.96_um
Species: Homo sapiens
Database: Harmonizome dataset LINCS L1000 CMAP Signatures of Differentially Expressed Genes for Small Molecules
Set type: small molecule perturbation
Association: gene-small molecule associations by differential expression of gene following small molecule perturbation
Measurement: gene expression by L1000 assay

Increased expression (30):
- GLUL (glutamate-ammonia ligase)
- GLDC (glycine decarboxylase)
- CTSE (cathepsin E)
- PLCB1 (phospholipase C beta 1)
- FOLR1 (folate receptor alpha)
- CD74 (CD74 molecule)
- KRT19 (keratin 19)
- AKR1B10 (aldo-keto reductase family 1 member B10)
- TF (transferrin)
- SERPINA5 (serpin family A member 5)
- SERPINA3 (serpin family A member 3)
- HSD17B2 (hydroxysteroid 17-beta dehydrogenase 2)
- POSTN (periostin)
- SFRP1 (secreted frizzled related protein 1)
- FABP5 (fatty acid binding protein 5)
- COL1A2 (collagen type I alpha 2 chain)
- S100A8 (S100 calcium binding protein A8)
- RNF128 (ring finger protein 128)
- 1060P11.3
- MX2 (MX dynamin like GTPase 2)
- BEX1 (brain expressed X-linked 1)
- ICMT (isoprenylcysteine carboxyl methyltransferase)
- COL3A1 (collagen type III alpha 1 chain)
- S100A9 (S100 calcium binding protein A9)
- AKR1C3 (aldo-keto reductase family 1 member C3)
- S100A12 (S100 calcium binding protein A12)
- PFKL (phosphofructokinase, liver type)
- DSP (desmoplakin)
- RAMP1 (receptor activity modifying protein 1)
- FKBP1B (FKBP prolyl isomerase 1B)

Decreased expression (63):
AMOTL2, AQP3, ATP6V1D, BASP1, BIN1, CITED2, CORO1A, DACH1, EFS, EGR3, EPHB2, FOSB, FUT8, G0S2, GNAS, GOLM1, GSN, HMGCS1, HSPA1A, HSPB8, IGF1, INSIG1, KIAA0485, KIF2C, LCN2,
LRRFIP1, MLLT3, MSMO1, NACC2, NEFH, NFIB, NUSAP1, PAPSS2, PEG10, PIP, PLAGL1, PRPF4, RAB40B, RGCC, RNF167, RRM2, RTN1, SC5D, SCD, SCNN1A, SEL1L3, SEMA3C, SFN, SGK1, SHB,
SORL1, STOM, SYNM, TACC2, TBC1D9, TFAP2B, TFPI2, TNS1, TRIB3, TRIM2, TUBA4A, UCP2, WWC1
